# RNF187

Organism: Homo sapiens
Source: CM4AI KOLF21J CRISPRi Gene Perturbation Atlas, Harmonizome

Up-regulated genes (206):
AAAS, ABCA8, ACTA1, ACTL8, ADCY2, ADGRG1, ALOX5AP, ALS2, ANO3, ARHGAP18, ARHGEF10L, ASB12, ATP1A4, AWAT1, BCAS1, BRICD5, C18orf63, C2orf76, C8G, C8orf74, CACNG2, CCDC9B, CCR3, CDCA4, CDH5,
CDRT15L2, CELA2A, CELA3A, CES4A, CFAP141, CFAP299, CGB2, CKM, CLEC4D, CMPK2, CNBD2, COL19A1, COXFA4L3, CRYBA1, CSPP1, CSTA, CTXND1, CYP2D6, DAND5, DCST1, DCT, DDTL, DDX5, DHRS1, DIPK1C,
DKC1, DNAJB13, DPAGT1, DRC5, DVL2, E2F8, EFCAB9, ELMO3, EMCN, ENPP5, EPX, ERAP2, ERFL, ERICH6B, EZHIP, FCER1A, FFAR1, FMO4, FNDC1, FOLR2, FOXL1, FREM3, FRMPD2, FYB2, FZD1,
GAD1, GARIN1A, GDPD4, GH2, GJA4, GMFG, GMNC, GNGT2, GPR22, GPRASP3, GSTM2, GUCA1A, HEPACAM, HIPK4, HOXB1, HRCT1, IGFL2, IL2RA, IL2RB, IL40, ILDR1, INSM2, IPO7, ITGAM, KCNA6,
KCNF1, KCNV1, KIAA1755, KLHL1, KLK12, KRT16, LAIR1, LAMB3, LGALS4, LIPA, LIPK, LPAR5, LY6K, MAP3K5, MB, MED27, MED7, MFAP5, MIA, MSS51, MYEOV, NACC1, NDP, NLRP5, NOTUM,
NUDC, NUTM2B, NYX, OR11A1, OR2T8, OR52H1, PAX2, PCDHA3, PCDHA5, PCDHB12, PCDHGB4, PDYN, PFKFB1, PKD2L1, PLA2G4E, PNKP, PPEF2, PPIE, PRG2, PROB1, PRRT1B, PRSS57, PSCA, PSG9, PSMD14,
PTGDR2, PTGER2, PTH, RAMACL, RGS21, RIPPLY2, RNF224, RPAP2, RPH3A, RPL18A, SACK1A, SCEL, SCNN1D, SEMA3F, SGCB, SHROOM4, SIDT1, SIGLEC9, SIM2, SKOR1, SLC17A6, SLC25A38, SLC25A41, SLCO2B1, SPNS2,
TACR2, TEKTL1, THEM5, TIGD3, TLR5, TMEM215, TMPPE, TMPRSS12, TMPRSS13, TMPRSS7, TNFRSF13B, TNFRSF9, TP53INP2, TRPC5OS, TTC29, TWIST1, UCP3, UPK3B, USP26, USP50, UTS2B, VMO1, WARS2, WFDC11, WNT3A,
XKR3, YIPF7, ZAN, ZBTB7B, ZNF16, ZNF705A
